# GPRC6A knockdown 96h HCC515

Organism: Homo sapiens
Source: Enrichr library L1000 Kinase and GPCR Perturbations
Set type: genes differentially expressed after knockdown, knockout, mutation or overexpression of the named gene
Resource: https://clue.io/

Up-regulated or higher (300):
CLXN SNRPC CLDN16 NPLOC4 COX7A2L FGFR1 ACAP1 CFAP410 KPNA3 TBC1D9B PKM MCPH1 C2CD2L RPL9 CDC14B PPIH EP300 NTRK3 SLC7A11 PLPP2 PAQR4 IGH CCL22 PRB1 ELK1
TGM4 PLCL1 INHA INSL3 DCXR VPS45 PAN2 EXOSC8 ELMO2 RASGRP2 PRB3 MGST2 PLIN3 RCL1 CIZ1 SPN FAAH TADA3 ZNF492 SNX24 SYNGR2 PSORS1C2 MYT1 ESPN ACKR5
BBX CADM4 ANKRD6 NUP214 ME1 SLC24A1 GPR45 UBOX5 C9orf40 PDIA5 NCOA6 ZNF468 THAP7 CCDC7 MAGI1 KMT2A HSPA14 EML3 CNGB3 RFX3 TAAR5 TRA2B TLX1 TMUB2 PHKA1
HPS6 SLC66A3 SMR3B PAFAH1B2 OGA OR3A2 CSN1S1 EGOT AGO4 TMEM11 KEL TTC28 AAGAB B4GALNT1 GGA2 ACTL7B GTF2E2 TBC1D19 ATP6V1D PRKCH MED13L TRIM38 SLC9A5 PNKP PDE6G
KDM5B FDXR CD101 CANT1 PEMT NPR3 OXLD1 TMBIM4 AMBRA1 ACACA RECK RPH3AL GPR143 ZNF506 SLF2 DNAJC11 ANXA2P1 CD3E HCAR3 BRPF1 FAM106A LDAH LUC7L3 ID2 GABARAP
ERC2-IT1 SUB1 USH2A TBL1X CSNK1G1 ZBTB20 MFSD11 ABCB6 KCNA4 STOML1 HES1 OR2H1 MAPKAPK2 BCORL1 ULK2 TRGV5 MAPK8 TRIM62 MTA1 MZT2B ETV3 PRMT2 SRSF1 VPS13C GDF5
CEP131 TUBA8 RPP30 PNPLA2 AURKC AP5S1 VPS26C PKP4 KANSL3 SHCBP1L FRYL HNRNPD RAE1 TNNT2 DLL3 RPS23 CDC40 INTS7 ANKLE2 NEMP1 PART1 INTS15 ZFP64 ZIC4 KLHL36
RARB MAP6D1 LMAN1L SOS2 TNFSF12 TACSTD2 PSMB4 GNL3LP1 AKAP4 SPATA31C2 DNM3 ADRB2 RPS15 SNRPG DUSP26 MAGED1 SUOX HSBP1 HSPB1 C14orf93 PCBD1 SELL GABRR2 UBE2L3 RASA4
SLC27A5 POLL RPH3A AGMAT ZFAND3 HOXB5 CST5 CTF1 TPP2 TCTN3 EPPIN PRM2 DOCK5 SYNE1 PLA2G3 HTR6 TXNL1 PKMYT1 MAML1 EPHX2 RAD54L GABRG2 MAPK9 PGP TNFSF9
SPG7 VCPIP1 DENND5B NLRP3 SSNA1 ING3 VAC14 EPHB6 RAB40B MAPKAPK5 NR6A1 C2orf42 SYT2 TRPC6 WDFY3 GOLGA2P5 GPR4 MVK SETD1A RPL26 TRADD MAN2A2 BEAN1 NADSYN1 ASIC3
LGALS2 SLIT1 MAP2K5 SOCS5 CYRIB RPS3 PIEZO1 RNF8 CHRNA2 HBBP1 MAGEB4 MAK16 DUSP14 TMEM222 GLRX2 RPS17 NLRP1 CPS1 RIOK2 OR12D2 LOC100506571 CDH7 SMIM7 IFT81 EDF1
RALYL UFSP2 MAGED2 LHX6 CYBC1 EMD ATP5PD VAX2 SP1 PLCB2 RBM22 TIMM23 RPL23AP32 CCND1 SARAF CPT2 BIN3-IT1 MAIP1 COX17 ADISSP POP1 GIT1 PRPF18 SULT2B1 TRIM58

Down-regulated or lower (300):
GRTP1, CSDE1, ARAF, BRD4, NPC1L1, TSSK1B, TBC1D8B, PRDM10, KRT85, AOC2, GABRA2, ARHGEF11, KMT2D, RASA3, SLC17A7, FARSA, FOXA2, GTF3C3, IKZF3, NEUROD6, MAP4K2, SLC38A10, ULK4, PLTP, LINC01711,
FOXRED2, SLC35E2B, HAND2, HOXA11, TRPM2, H2BC11, CSH2, PBX2, JAK3, BCL9, SERPINA10, EVI5, HPGDS, PDX1, RPS6, RBBP9, TEX13B, R3HCC1L, NTN3, RAD21L1, EDEM3, MRPS12, PEX16, HSPB6, TCP10L,
PDE6C, CBX7, NRCAM, MBOAT7, ARR3, TEF, UST, RAB9BP1, WNT3, ITGB1, KCNE1, ZBTB33, PRKACA, BOK, NTNG1, CLDN11, NOC2L, AMELX, RBM34, CHMP5, NXF3, SPRED2, SLC25A40, PSPN, GPR32,
RAI14, GUCY2F, HACD3, UCP1, ACAP2, IFNA2, TUB, AVPR2, HNF4A, ERICH1, ADAMTS2, CRACDL, CYP7A1, ATP12A, PTTG2, RBM12B-AS1, CATSPERG, PAPOLB, PPY2P, HCRTR1, ZNF410, MEPE, ADAMTSL2, MAP3K2, MAPK14,
UMPS, JPH3, L3MBTL1, SEMA7A, HS3ST3B1, SIGLEC8, DPF3, MUTYH, DDX1, H4C7, KIF25-AS1, RANBP10, PXN, RUNX1, CHRNA4, ANXA4, KRT18, CFAP46, GMNN, PRRG2, NRDE2, AGBL3, CRHR2, ZNF211, PIK3R2,
ZNF200, PTBP2, KCNH4, SSTR1, AANAT, PHKG2, NEU3, PI4K2A, ADPRH, CYTH3, RFPL1, MXRA8, DTX3, HSPA4, TACR3, SYNJ1, KIF1A, PPY, AKAP9, PRPH2, XIAP, EPCIP, LRIT1, LINC00328, PHKG1,
HS6ST1, TEDAR, NUP133, RGS6, PRR34, ATPAF2, BMP8A, NFATC2IP, CC2D1A, PRR14L, GOLIM4, ATN1, ZNF174, NGRN, PAPPA2, GPATCH4, ZSCAN2, TAF6L, NEO1, XRCC4, TGFBRAP1, LAMA1, TDP2, CDKL5, H1-1,
C21orf91, C3orf36, PCDHB11, FKBPL, CATR1, ADRA1D, HEXA-AS1, PCDHGA9, CFAP298, SPTLC2, TRIM33, EPHA4, GCM2, CHRND, GZMA, GET3, TEP1, ZPR1P1, CRYBA2, DMD, CNGB1, SLC25A42, ZNF821, SLC4A10, GEMIN7,
PHLPP2, ATXN3, TRAIP, EEF1AKMT2, MAST2, CCS, TBX1, SGK2, GTF2F2, TMEM238L, OR2W1, HR44, OR7E19P, SLC39A8, ABCA12, NEK1, GUCY2D, SRCAP, CA5A, HIPK1, NRAS, LRP1B, AHCYL2, TEX12, PYY,
SPIDR, SAMSN1, TAF7L, S1PR1, TNNI2, GJB1, FGF8, DMRT1, PCDHB12, PEX10, HNRNPAB, BCCIP, AP4E1, PPP1R37, KLHDC2, MAU2, ARSB, TCP10L3, OR2F2, SMG7-AS1, ADGRB3, KRT38, TEX261, H2BC5, SOAT2,
CACNA1F, RRN3, YIF1B, AIFM1, IER2, CCT5, PTPRF, ZNF549, DSCC1, TAAR3P, POM121L2, POU3F3, SOX1, CASQ1, LLGL1, H6PD, PCDHB3, DLC1, ARHGEF15, PHLPP1, GPRIN2, CTAGE11P, FOXJ1, NPR2, MAPK4,
CCR9, TBCE, H3C1, QPCTL, ZNF674, RNF17, DOC2B, RHBDF2, PADI4, KCNV2, MOSPD3, KIAA0087, CCDC121, TOX, FAM184A, CRYBA4, PSG4, CES2, LLPH, ATXN3L, CEPT1, GART, DNAJC17, N4BP3, PLPPR3
